Organism: Homo sapiens
Source: Enrichr library LINCS L1000 Chem Pert
Set type: genes differentially expressed after treatment with a drug or compound
Resource: https://clue.io/

Up-regulated or higher (30):
- AACS (acetoacetyl-CoA synthetase)
- ABCB1 (ATP binding cassette subfamily B member 1)
- ALDH3A1 (aldehyde dehydrogenase 3 family member A1)
- ALDOC (aldolase, fructose-bisphosphate C)
- CBR3 (carbonyl reductase 3)
- CFI (complement factor I)
- DACH1 (dachshund family transcription factor 1)
- EPHB2 (EPH receptor B2)
- FADS1 (fatty acid desaturase 1)
- FOS (Fos proto-oncogene, AP-1 transcription factor subunit)
- HMGN3 (high mobility group nucleosomal binding domain 3)
- HNRNPD (heterogeneous nuclear ribonucleoprotein D)
- IER3 (immediate early response 3)
- IRS2 (insulin receptor substrate 2)
- LAMA3 (laminin subunit alpha 3)
- LGR5 (leucine rich repeat containing G protein-coupled receptor 5)
- LRRFIP1 (LRR binding FLII interacting protein 1)
- MUC5B (mucin 5B, oligomeric mucus/gel-forming)
- NUCB2 (nucleobindin 2)
- PCCA (propionyl-CoA carboxylase subunit alpha)
- PDLIM5 (PDZ and LIM domain 5)
- PRDX2 (peroxiredoxin 2)
- RAP1GAP (RAP1 GTPase activating protein)
- SH3BP5 (SH3 domain binding protein 5)
- ST3GAL6 (ST3 beta-galactoside alpha-2,3-sialyltransferase 6)
- TFF3 (trefoil factor 3)
- TNFSF10 (TNF superfamily member 10)
- TSPAN7 (tetraspanin 7)
- WFDC2 (WAP four-disulfide core domain 2)
- WWC1 (WW and C2 domain containing 1)

Down-regulated or lower (39):
TCFL5, SOD2, CD52, EGR1, GAS1, BMP2, ODC1, PMP22, PLAC8, LOXL1, SMAD3, TCF7L2, INPP4B, CCNE2, IFRD2, GNAL, GNAI1, CXCL3, CHI3L1, GPM6B, HOPX, DNAJA3, RASGRP1, SLC16A1, GPRC5A,
KRT23, TNFRSF12A, DHRS2, PPL, KRT17, TNFAIP6, KRT14, TMSB15A, SPRED2, SOX9, ENC1, GABRP, CD38, CXCL13

Gene set: LJP005 MCF7 24H-dasatinib-3.33
